PRKD2 knockdown 96h PC3
Homo sapiens, Enrichr library L1000 Kinase and GPCR Perturbations

Set type: genes differentially expressed after knockdown, knockout, mutation or overexpression of the named gene
Resource: https://clue.io/

Up-regulated or higher (300):
ABCC9, ABI3BP, ABL1, ABL2, ABRAXAS2, ACOT11, ACR, ACRV1, ACVR1B, ADAMTSL4, ADGRG2, ADISSP, AGGF1, AGPAT4, AHR, AMBRA1, AMH, APOL5, ARHGAP26, ARHGEF38, ASIC2, ASNSD1, ASS1, ASTN1, ATN1,
BANP, BCL2L2, BICRA, BID, BIN3, BMP10, BMP3, BTBD18, C22orf31, CACNG5, CADPS, CADPS2, CAPN9, CARD10, CCDC170, CCDC69, CCL27, CCT6A, CD209, CD4, CDK5RAP1, CEP170, CERS6, CETN1, CFAP46,
CHMP1A, CIC, CLCN6, CLCN7, CNBP, CNOT1, CNOT8, COL9A2, CRB1, CRYBB1, CRYBB2P1, CSNK2A2, DAO, DCAF4, DENND2D, DENND6B, DIAPH2-AS1, DIO2, DIO3, DIPK2B, DNALI1, DOCK9, DRC11, DUSP21, DYRK1B,
E2F2, EDA, EDC4, EFNA2, ELL, EPB41L1, EPM2A, FAM163A, FAM215A, FBXW4P1, FNBP4, FOXC1, FOXJ1, FRMD4A, FSHB, FXR1, GAPDHS, GBX1, GGA2, GHRHR, GID8, GJA4, GJA9, GJC2, GLI2,
GNA14, GNA15, GNAO1, GOSR1, GPATCH2, GPATCH4, GPR12, GPR22, GPRC5C, GRID2, GRIK3, GRM1, GRPEL1, GSTCD, GSTO1, GTF3C1, GTF3C5, H2AP, HECW1, HOXC5, HOXD11, HTR3B, ID1, IFT27, IGFBP3,
IGHA1, IGHG1, IL12RB2, INPP5B, INPPL1, IRAK3, ITIH4, KCNA1, KCNN2, KCNQ1, KCNQ2, KCTD14, KLHL35, KLHL4, KRT19P2, KRT36, KRT85, KRTAP2-4, LARP1, LAT2, LINC00260, LINC00652, LINC03124, LRP2BP, LRRC49,
LRRC61, LYZ, LYZL6, MAP1LC3C, MAP2K1, MAP2K5, MECP2, MED31, MEF2C, MEGF6, MMP1, MNS1, MOCOS, MOGAT2, MROH7, MRPL35, MRPL39, MYO10, MYO15A, MYO15B, MYO16, MYRF, N4BP2L2-IT2, NAA15, NACA,
NASP, NCOA3, NDOR1, NELFA, NEU3, NGLY1, NIPAL2, NOS1, NOS1AP, NOX3, NPFFR1, NR4A1, NSD3, NXPH3, OCA2, OCM2, OR11A1, OR12D3, OR2J2, OR7E156P, PCDH8, PCDHB1, PCDHGA10, PDS5B, PEX3,
PGS1, PHLDA3, PITPNM1, PLA2G2E, PLSCR2, PPIL2, PRAMEF10, PRDM11, PRKCE, PRPSAP2, PSG7, PTCD2, PYGO1, RAD51B, RANBP10, RANBP9, RASA3, RBM15, RBM26, RBM39, RBM4, REM1, RFX1, RLBP1, RMC1,
RMI1, RNASEH2B, RNF122, RNF138, RNF8, RPL6, RPS14, RSL24D1, SAFB, SAFB2, SAG, SAMD4B, SAP18, SBNO1, SCAF8, SCNN1A, SERPINE1, SETD4, SH3BP5, SIGLEC6, SIRT5, SLC39A2, SLC9A2, SLC9A3, SLC9A5,
SMG6, SMIM2, SNX13, SNX29P2, SPAG11A, SPARC, SPG7, SRSF5, SSX3, ST7, STAT2, SYNJ2, TAAR5, TACR1, TAPT1, TAS2R1, TAS2R3, TBC1D2B, TCP1, TESK2, TEX28, TIAM2, TICAM1, TJP3, TLL2,
TMEFF1, TMOD1, TMSB4Y, TMT1A, TNIP2, TNPO3, TRIM10, TRIM23, TRMT9B, TTTY2, UBR2, UFSP2, VAV3, VPS13C, WDR91, WNT16, WWOX, XPNPEP2, ZC3H11A, ZFY, ZMYM4, ZNF207, ZNF287, ZNF440, ZNF629

Down-regulated or lower (300):
C2orf42, NTN3, WNT8B, SPTSSA, UBXN2B, S1PR1, ZNF557, HSPA5, EDEM3, EEF2KMT, NRTN, PBOV1, RTN4, ITGAE, RNF14, CRYBB2, CENPO, PPM1B, ZIC4, KCNA4, TRIM46, DHRS1, CYP3A43, RBMXL2, AOC4P,
FOLR2, SLC25A42, SKIC8, DCLRE1B, CUL4B, MRPL44, ABCB8, TIMM9, DAD1, RBM42, PRKAA2, TXNRD1, ELAC2, LOC100129250, LOC80054, TNFSF18, ILK, ZNF234, PKD2L1, RAD51, PCDHA6, MLL4, LBX1, ADGRD2, ALDH3B2,
ANAPC13, AAMDC, SIM1, PRKN, POSTN, IFNG, DZIP3, SGCB, MRPS16, HSPA8, INTS3, NOP14-AS1, MIA2, TMC5, SACM1L, EPO, ZBED1, TRDMT1, TAS2R7, DSCC1, BUB1, TBX5, PSMD10, ADRA1D, OR52A1,
TBX19, CCL17, MINDY1, SEMG2, ZNF639, AKR1B1, EMC1, NPHP1, CROT, OSTM1, PGK2, EPN1, TMEM50A, MRPL20, CDKL1, TNP2, SMG7-AS1, LOC100287483, ZBTB7C, LRP10, YIPF1, RNF32, CYP2A7P1, PRRG2, RGS14,
ANO2, NUSAP1, LAMP2, MAFK, MOSPD1, MAGEC3, CBL, MYL10, IL12A, FOXA1, PUM2, CACNG2, NXPH4, ATP5IF1, FGF23, CHRNE, HAND2, CAMKK2, ORC5, LMAN1L, GRIP1, EXTL3, CXCR6, RRP9, UBE3C,
BLCAP, CCNA1, THBS3, FBXL5, PIGV, PDHA2, UROS, PTDSS2, RNF38, SMCHD1, VPS45, CILK1, PRM1, SULT2B1, ABCA2, NUCB2, TRBV10-2, B4GALT7, LNPEP, ZFP64, EXOG, NOP16, POMT2, DAG1, DPH5,
ANGEL1, SLC22A11, PIDD1, SLC22A17, TRPC7, FGF5, ABCC4, ZNF174, GBX2, FGF7, NBR1, KIAA0040, CCDC93, NPEPL1, NRIP3, GABRG3, SEC24D, SCRIB, H2AC4, KLHL27, CCDC106, GSTM2, JPH2, GOLGB1, ATP2C1,
RASA1, TM2D1, CNKSR2, SLC7A2, DSTNP2, MTNAP1, ASB1, KIAA0509, SNTG2, ZP2, RBM48, OSM, CPSF4, WDR44, PRF1, B3GALT2, OAZ3, MON2, NIT2, DCAF17, ROM1, SORT1, RPL7, KIAA0319, MFF,
SCN9A, EYA3, AGO3, PARK7, SLAMF1, TOMM70, SLC52A2, PPP2R5A, CTCF, OSTF1, DDC, GDNF, MRPS18C, RHOBTB1, GYPE, ASPSCR1, GJA8, TBL1Y, ITGB5, CPNE7, ANXA2P3, ZNF79, TRIP11, TAS2R8, THPO,
MSMO1, SLC17A1, MTNR1B, VPS54, USP32, CHRD, MAN1A2, KIR2DS1, PSD, CYP2R1, NKX3-1, PMS2P1, AVP, NPY6RP, CFB, CPLX2, DNAAF8, WFDC8, DKFZP434A062, LRP8, GLRA1, RERE, AFF3, SLC9D1, NCAPD3,
STK25, RCAN3, CLCNKB, TBX4, IL4, TDRD1, GNPDA1, SPATA31C2, NUDCD3, RNF7, OXCT1, LOC100287590, HABP4, H2AZ2, CALY, TJP1, COA4, PCDHB8, TRAP1, ZNF764, KHNYN, HEYL, P3H2, SEMA4A, HTR4,
FRMD4B, BRDT, PPP6R2, PLA2G4C, NIN, SNX6, HTR7P1, ADRB1, RASSF8, AKAP4, VPS26A, CLCN1, BASP1, SPAST, C11orf21, NEUROG2, RAB40AL, KLHL1, RBMS2, ACTR5, ASMT, DNAJC3, VARS1, KLF12, TMED10
